A549 SRT3025 HCL 1ΜM 24H
Homo sapiens, Enrichr library Sciplex Drug Perturbation Signatures 2025

Set type: genes differentially expressed after treatment with a drug or compound
Resource: https://jaspar.elixir.no/

Up-regulated or higher (500):
ABCC1 ABCC2 ABI2 ABLIM1 ABTB2 ABTB3 ACAP2 ACBD6 ACLY ACYP2 ADAR AFG2B AFMID AGR2 AHCTF1 AKAP12 AKR1B10 AKR1C3 ALCAM ALDH3A1 ALDH3A2 ALG13 ALKBH5 ANKFY1 ANKRD11
ANO10 ANO6 ANP32B ANXA1 ANXA2 AP1G1 AP2A1 AP4S1 APBB2 ARFGEF1 ARHGEF12 ARL15 ARRB2 ASCC3 ATL2 ATP9B ATRX ATXN1 ATXN7L1 AXL B4GALT5 BASP1 BCAP31 BCAR3 BCL2L1
BCLAF3 BICD1 BIRC6 BMPR2 BOP1 BRD4 BTAF1 BTBD9 C1QBP CAB39 CALR CAMK1D CAMKMT CARS2 CAV1 CCAR1 CCDC137 CCP110 CCT4 CCT5 CCT7 CD44 CDC37 CDC42EP4 CDC73
CDKAL1 CEACAM6 CEMIP2 CEP85L CERS6 CHCHD10 CHD9 CLIC4 CLNS1A CLPTM1 CLU CMIP CNNM2 COA1 COX5A CPLX2 CRK CSTF3 CTBP2 CTDSP2 CTSA CTSB CTTN CUEDC1 CUL3
CUL4B CUX1 CYB5B DAD1 DCBLD2 DDB1 DENR DHX33 DIAPH1 DIAPH2 DIDO1 DIP2B DLGAP3 DNAJC1 DNM1 DNM3 DNMBP DOCK10 DPP8 DPY19L1 DYNC1H1 DYNC2I2 EARS2 EFTUD2 EHMT1
EIF4G3 ELOVL6 EMP2 EMP3 ENO1 ENOPH1 EP300 EPB41 EPS8L2 ERBIN EREG ETF1 EXOC2 EXOC6 FADS2 FAF1 FAF2 FAM107B FBXO11 FBXO16 FBXO9 FHIT FKBP5 FLNB FNDC3B
FTL FTO FUBP1 FUT8 FXYD5 GABPB1 GALNT1 GALNT11 GALNT15 GANAB GCLM GDE1 GLIS3 GNAQ GNPDA1 GOLGB1 GPATCH2 GPC1 GPHN GPX2 GRAMD1A GRB14 GRB2 GRIN2B GSK3B
GTF3C1 HACD1 HARS1 HAUS2 HDAC4 HECTD1 HELZ HLA-E HMBOX1 HMGCS1 HNF1A HNRNPLL HRNR HSDL2 HSP90AA1 HSP90AB1 HSP90B1 HSPA4 HSPA5 HUWE1 IARS1 IL1R1 IMMP2L INPP4B INTS7
INTS9 IRF2BP2 ITGAV ITGB5 JAG1 JAK1 JMJD1C KAT6A KATNIP KCNMA1 KCTD13 KDELR1 KDM2A KDM5B KDSR KIAA0232 KIAA1671 KIF21A KIF2A KIF3C KIF5B KPNB1 KRT8 KRT81 LAMP1
LCLAT1 LDHB LIMS1 LONRF2 LPCAT3 LRCH3 LSG1 LTAP1 LYN LYRM4 MACF1 MAP2K2 MAP2K5 MAP7 MARK2 MARK3 MAVS MBD4 MCM7 MDM2 MED13 MED27 METAP2 MGAT5 MGST1
MIB1 MLEC MLLT10 MPG MPRIP MRPL12 MRPL13 MRPS35 MRTFA MSH6 MSN MTCH2 MTMR3 MYOF NAA25 NAA38 NACC2 NCOA3 NDFIP1 NEDD4 NEDD4L NEDD9 NEK6 NETO2 NFAT5
NFYC NKAP NKTR NONO NPAS2 NPEPPS NPRL3 NRCAM NRIP1 NTRK3 NUAK2 NUDC NUP133 NUSAP1 OGFOD3 OSBPL10 OSBPL3 P4HA2 PA2G4 PAAF1 PABPC1 PBRM1 PBX1 PCCA PCM1
PCNX2 PDE4B PDXK PEAK1 PFN1 PHACTR2 PHB2 PHF14 PHF3 PIAS1 PIK3C2A PIN4 PIP5K1A PKM PLPP1 PLS3 PLXNA2 PPCDC PPIB PPP1R12B PPP1R14B PPP2R5C PPP3CA PPP4R3B PPP6R3
PRAG1 PRG2 PRKCA PRKD2 PRKDC PRKX PRPF40B PRRC2C PSMD1 PSMD11 PSME4 PSMF1 PSPC1 PTBP3 PTMS PTPN14 PTPN4 PUM3 PUS7 R3HDM1 RAB10 RABEPK RAD21 RARS2 RASAL2
RASSF3 RBM47 RBMS2 RCC1 REV3L RHOC RNF43 RNPS1 ROBO1 RPL11 RPL12 RPL13A RPL15 RPL19 RPL37A RPL4 RPL7 RPL7A RPS15 RPS17 RPS19 RPS2 RPS24 RPS27A RPS29
RPS4X RPTOR RSRC2 RTN3 S100A10 SCAF11 SCAPER SCARB1 SCD SCFD1 SDHC SELENOF SEMA3A SEMA3C SEPTIN9 SERPINB6 SETD7 SGCD SHLD1 SIPA1L3 SLC25A2 SLC25A21 SLC25A3 SLC2A3 SLC30A5
SLC35B4 SLC35E1 SLC6A6 SLTM SMAD3 SMAD6 SNTB2 SPAG9 SPATS2 SPTBN1 SQLE SRBD1 SRGAP2 SRRM1 SSR4 ST3GAL5 STAG2 STIM1 STRN3 SUPT3H SUPT4H1 SYNE2 SYNJ2 SYT1 SYTL2
TAB2 TAF15 TAF3 TAF7 TAOK1 TASOR2 TBC1D12 TBK1 TBXAS1 TGFBR2 THADA THUMPD2 TIGAR TKT TLR1 TMCO1 TMEM135 TMEM184B TMSB10 TNPO3 TPI1 TPM3 TRIM24 TRIM37 TRIM44
TRIP12 TSC22D1 TSEN15 TTC1 TTC23 TTC27 TUFM UBAP1 UBC UBE2E2 UBE2G1 UBL4A UBR4 UBR5 UGDH UQCRC2 USP22 USP3 USP37 USP9X VARS1 VGLL4 VIRMA VKORC1L1 VPS13C
VPS51 WDR35 WDR7 WNT7B WWC1 WWTR1 XPO6 XRCC6 YES1 YIPF4 YME1L1 ZBTB11 ZC3H8 ZC3HAV1 ZDHHC20 ZDHHC24 ZFAND5 ZNF195 ZNF235 ZNF26 ZNF3 ZNF331 ZNF678 ZRANB1 ZSWIM7

Down-regulated or lower (500):
ABCC3, ABHD12, ABHD2, ABHD3, ABL1, ACBD3, ACTG1, ACTR3, ACVR1, ADD3, AHI1, AHNAK2, AK8, AKAP10, AKR1C1, AKR1C2, AKT3, ALDH1A1, ALG8, AMOTL1, ANK3, ANKH, AP3B1, APLP2, APP,
ARFGAP3, ARFGEF2, ARFGEF3, ARHGAP21, ARHGAP29, ARHGAP35, ARHGAP5, ARID1B, ARID4B, ARIH1, ASAP1, ASH1L, ASPH, ATG10, ATP1A4, ATXN2, ATXN3, BBX, BCAS1, BCAS3, BICC1, BRCA1, BRCC3, BRD1, BRF1,
BSG, C1RL, CA12, CACNA1D, CALD1, CALU, CAPN7, CAPNS1, CAPZA2, CARMIL1, CBFA2T2, CCDC146, CCDC57, CCDC88A, CCDC91, CD81, CDC27, CDC42BPA, CDK17, CDK4, CDS2, CENPF, CEP20, CEP350, CEP55,
CEP89, CHCHD3, CHKA, CHORDC1, CHSY1, CLASP1, CLIP1, CLIP2, CMSS1, CNKSR3, COL4A4, COL5A2, COP1, CP, CPNE8, CPPED1, CPT1A, CSDE1, CSNK1D, CSTPP1, CTPS2, CYSTM1, DAPK1, DBF4B, DDRGK1,
DDX6, DENND4C, DENND5B, DGKH, DHDDS, DHRS7B, DIP2A, DIP2C, DNA2, DNAAF9, DNAJA1, DNAJB1, DNM2, DST, DUSP16, DUSP4, DUSP5, DYRK1A, ECI1, EDN1, EEF1D, EFNA5, EFR3A, EGFR, EIF2B3,
EIF2S2, EIPR1, ELF2, ELOF1, ELP4, EML4, EMSY, ENAH, EPB41L5, EPS8, ERMP1, ERP44, ERRFI1, ETV6, EXOC6B, FAM135A, FAM13A, FAM168B, FAM219A, FBXL18, FBXO17, FCGBP, FDPS, FGA, FGG,
FLNA, FOSL1, FOXK2, FOXP1, GABRB3, GAK, GCLC, GDI2, GEN1, GLS2, GMDS, GOLGA3, GOLM1, GPCPD1, GPRC5A, GPRIN3, GSE1, GSPT1, GSR, GTF2IRD1, GTF3C2, GULP1, H6PD, HERC4, HIBADH,
HIF1A, HIP1, HNF1B, HNRNPL, HNRNPM, HNRNPU, HSPA9, IGF2BP2, IGSF1, IL18, IL6ST, INO80D, IQCB1, ITGB1, ITPRIPL2, KANSL1, KAT2B, KCNK1, KDM5A, KDM6A, KHSRP, KIAA0319, KIAA0319L, KIF13A, KLF3,
KLF6, KMT2C, KNTC1, KPNA6, KRT7, KYNU, LARGE1, LARP4B, LDLRAD4, LGR4, LIN52, LLGL2, LMBR1, LNX1, LPGAT1, LPP, LRP1B, LSM14A, LUC7L3, MACROD2, MAP3K20, MAP4K3, MAPK1, MCU, MED13L,
MIA2, MICU1, MIER1, MIPOL1, MISP, MKI67, MKLN1, MLLT6, MPHOSPH9, MRE11, MRTFB, MSH2, MTFMT, MTHFD1L, MTUS1, MUC5AC, MUC5B, MVD, MYO10, MYO18A, MYO1D, MYO1E, MYO9A, MZT2A, NCAPD2,
NCOA6, NCOR1, NDUFS1, NEK7, NF1, NFATC3, NFE2L2, NINL, NIPSNAP2, NOL10, NOSTRIN, NPC1, NR5A2, NSD1, NUFIP2, NUP160, NUP98, OGA, OSBPL9, PACS1, PALLD, PALS2, PAPPA, PAQR5, PARD3,
PARD3B, PCLAF, PCSK5, PDE10A, PDE1C, PDE3A, PDE4D, PDE8A, PDIA4, PDLIM5, PDSS2, PFDN1, PFKFB3, PHC3, PHF20, PHGDH, PHKA2, PHYKPL, PI4KA, PICALM, PIP4K2A, PLCB1, POLA2, POLR2L, PPA2,
PPM1D, PPP1R9A, PPP2R2A, PPP2R2D, PPP2R3C, PRELID2, PRKAA2, PRKCE, PRKCSH, PRPF3, PRR11, PSMD5, PTGES2, PTGR1, PTK2, PTPN12, PTPN6, PTPRM, PUM2, PYGB, RAB1A, RAB21, RANBP17, RARRES1, RBBP4,
RBBP8, RBL1, RBM39, RBMS1, RBPMS, RCOR3, RHOA, RHOBTB1, RHPN2, RIC8B, RLF, RNASE1, RNASE3, RNF111, RNF213, RORA, RPAP2, RPH3AL, RPL18, RPL23A, RPL30, RPRD1B, RPS6, RPS6KA3, RPS7,
RREB1, RRP12, RTN4, RUNDC1, S100A6, SAMD4B, SCAF8, SCAI, SCAMP2, SCYL2, SEC63, SECISBP2L, SENP6, SESTD1, SETD2, SETD5, SFI1, SFTPA2, SFXN5, SGCE, SH3D19, SH3KBP1, SH3PXD2A, SHANK2, SHTN1,
SLC20A2, SLC22A3, SLC25A12, SLC2A6, SLC31A1, SLC38A1, SLC38A2, SLC38A9, SLC3A2, SLC7A5, SLCO3A1, SLPI, SMAD2, SMARCC2, SMC4, SMC5, SMIM14, SMOC1, SMURF1, SMYD3, SNRNP200, SNRNP70, SNX1, SNX9, SPIRE1,
SPPL2A, SPPL3, SPSB1, SREBF1, SREBF2, SRGAP1, SRPK2, SSR1, SSRP1, STARD7, STK39, STXBP5, SUGP2, SUMF1, SVIL, SYNJ2BP, TACC1, TALDO1, TANK, TBC1D5, TBC1D8, TBL1X, TCF12, TECPR2, TESC,
THSD4, THSD7A, TLK2, TM4SF20, TM9SF3, TMC5, TMED8, TMEM117, TMEM65, TMEM87A, TMOD3, TNRC18, TNRC6A, TNRC6B, TOP2A, TP53, TPCN1, TPM1, TPM4, TPX2, TRA2A, TRAP1, TRAPPC9, TRIM33, TRIO,
TRPM7, TSEN2, TSPAN14, TTC28, TUT4, TXN2, UBA6, UBE2B, UBE2D2, UBE2R2, UBP1, UBR2, UBXN4, UEVLD, UPF3B, URI1, USP15, USP34, USP36, USP4, USP47, USP48, USP6NL, VCAN, VEZT,
VPS13B, VRK2, WASHC4, WDR12, WDR62, WDR73, WWOX, XPO1, XPO5, XXYLT1, YLPM1, YWHAB, ZBTB20, ZBTB38, ZBTB44, ZBTB7A, ZFAND6, ZFHX3, ZMAT4, ZMIZ1, ZNF292, ZNF618, ZNF644, ZNF704, ZRANB3
